Ribosome Fragile Brain Cortex GSE140565 1
Mus musculus, Enrichr library RNAseq Automatic GEO Signatures Mouse

Study: GSE140565
Set type: genes differentially expressed between conditions of a GEO RNA-seq study

Up-regulated or higher (250):
Gm4734 Lyl1 Rpl35a-ps6 Wdr74 Gm5859 Rpl29 Rpl13-ps6 GM42416 Axl Lyrm7 Rccd1 Tnfrsf18 Tcirg1 Ramac Emc10 Numbl Zxda Arhgap4 Gm3534 Gli2 Gm10479 Trim16 Rps18-ps6 Gjc2 Sycp1
Foxf2 Nherf1 Ttc9b Iba57 Cc2d1b Noc2l Gm3373 Tpt1-ps6 Cavin3 Pisd-ps1 Gm20472 Gm42672 Vash1 Apoe Gm12350 Apoc4 Lars2 Gm6498 Pop4 Slc60a2a Ptrh1 Mrps12 Tes3-ps Gm21992 Tdg-ps
Gm10642 Foxr1 L3mbtl1 Gm11249 CR974586.1 Tgfb1i1 Sox9 Mrpl4 Cdkn1c Mrpl46 Gng4 Fam193b Gm4204 Gm8741 Ftl2-ps Gm10243 Lipo2 D630036H23Rik Slco1c1 Ryr1 Fbxl9 GM10172 Shc3 Scamp3 AC152063.15
Lrrk1 Gm16867 Sdf2l1 Gm2308 Gas2l1 Dhrsx Gm12537 Rps9 Phf20-ps Bcan Mtg2 Eps8l1 Srrm3 Gm8116 Adam8 Ubb Snrpa Cdan1 Col10a1 Notch1 Ltbp4 Rpl35a-ps3 Cckbr Inafm1 Bin2
Acaa1a Gm7204 Gm6170 Vsir Tdg-ps2 Ywhaq-ps3 Pabpc1l2b Themis2 Gm20517 Spef1 Ppihl Fgl1 Tpcn1 Pxn Mfge8 Prr18 AC149090.1 Srrt Six3 Mapk7 Rasal3 Gm5539 Iqgap1 Iqce Gm5913
Col12a1 Gm20474 Snrnp70 Ap5b1 Gm7899 Nt5c Cfap54 Lmbr1l Caskin2 Rnf112 Trim11 Sirt7 Stat3 Yy2 Fam114a2 Hes5 Slc14a1 Naa40 Gm4875 Gm10182 Dmwd Cx3cr1 Calcoco1 Rbm42 Ppp1r18
1700003F12Rik Rpl19-ps11 Srebf1 Slc25a10 H2ac13 Gm8186 Pinx1 Reg2 Lipa Lmcd1 Fpgs Zfp939 Nbl1 Grin2c Uap1l1 GM20499 Dok1 Adgra2 Mmp14 Pgam1-ps2 Gm8615 Fbxl15 Gm7416 Gm10221 Mthfr
Mcm5 Pafah2 Fance Arap1 Trim46 Fam89b Chadl Cep89 Gm4724 Tmem191 Aipl1 Plekho2 Gm10163 Thsd1 Helb Pik3ap1 Gm9726 Artn Prex1 Dnhd1 Gm8326 Palm Irf8 Rab42 Sh3bgrl3
Leng8 P3h3 Tepsin Scrib Josd2 Med26 Gpi1 Pcna-ps2 Clasrp Rarg Rpl35a-ps4 Gm10290 Slc38a3 Adrm1b Rpl10a-ps1 Gm9800 Acap3 Gm5525 Id1 Daam2 Trex1 Atpsckmt Pagr1a Leng1 Gm3052
Rpl9-ps6 Bcat2 Arhgef33 RP23-354L15.1 Prc1 Gm7125 Cdc42ep1 Fyb1 Flna Tysnd1 Exoc1l Gm11425 Mex3b Nbeal2 Sash3 Hdac1-ps Rpl35a-ps2 Amd-ps3 Nckap1l Oscar Gm10481 Trmt112-ps2 Pthlh BC002163 Nrarp

Down-regulated or lower (250):
Zbtb33, Btg3, Zfp189, RP24-347O5.11, Gm7895, Rasd1, Lypd6, Gm15365, Smarce1-ps1, Gm20538, Pax8, Nell1, Hjurp, Gm6946, Ankrd34b, Zfp758, Gm37601, St8sia2, Col25a1, Smarca5-ps, Casd1, Zfp930, Nt5dc3, Rpl21-ps15, Rab39b,
Glrb, Gm14288, Gm14418, Pls3, Map3k6, Gm20796, C5ar2, Tefm, Vmn2r85, GM20721, Slitrk2, Il1rap, Myh8, Zfp426, Cd164, Glipr1, Gm14295, Akt2-ps, Col1a1, Ubb-ps, Carnmt1, Papss2, Gm28437, Gpr161, Kcnq5,
Tspan2, Gm28438, Zfp947, Hivep1, Clxn, Ubxn8, Psenen-ps, Zfp958, Rab9b, AI593442, RP23-62O7.9, Ifit3, Rnf13, Gm3252, Sec14l3, Cyp1b1, Prlr, Kitl, Ndnf, Ube2v2, Zfp850, Chrm2, mt-Co3, Kif17, Tmem254,
Rnf11, Gm2974, Ccbe1, Serpine3, Nme7, Gm37102, Sms-ps, Zfp942, Nt5c3, Lipo3, Tnnc1, Vgll3, Wdr5b, Zfp729a, Qpct, Ap3m1-ps, Gm14399, Gm21985, Gm44984, Zfp938, Ccdc121, Sgk1, Mboat2, Gm11839, Grk4,
Npnt, Gm5796, Gm10222, Zfp874a, Erbb4, Gm14267, RP23-179K7.3, Gm11868, Ppargc1a, St6galnac3, Atad1, Pdzd8, Gm28299, Slc16a4, RP23-281F13.1, Klhl13, GM20388, Gm8825, Gpr39, Sgpp1, Id2, Selenot, Tceal1, Eif5al3-ps, Dazl,
Gm44578, Pdp1, Gm12807, Chl1, Shoc2, Gm5697, Hs6st2, Tmem243, Gm2956, Abi3bp, Ccn4, Pcdha1, Sc5d, Gm43498, E2f8, Acan, Tmx4, Fmr1, Tmem184c, Gm45038, Gm9517, Vmn2r46, GM28048, Anapc10, Cpeb1,
Actb-ps1, Fundc2, Pdzd2, Grpr, St8sia4, Gm8925, Gm14416, Pcdh11x, Elovl7, Tmem35b, Gm44845, Unc5d, Gm13854, Zfp788, Gm5431, Skint8, Hcn1, F3, Hsd3b2, Olfm3, Pcdhgb2, Gm3095, Gm14324, Zfp980, Snrpf,
Gm28661, Tafa2, Cbfb, Gucy2f, Samtor, Luzp1, Cd164l2, Gm9762, Gm9211, Mob3b, Gm8276, Gm8355, Megf9, Gm19587, Cyp19a1, Dpy19l4, Rbm47, Pter, Ttr, Gm12033, Atmin, Stat4, Pcdha4, Alcam, Galnt13,
Dcbld2, Gm12191, Pdik1l, Zfp459, Gm5564, Gapdhrt2, Tshz3, RP24-77E13.4, Sema3c, AC182748.3, Gm12751, Ptpre, Gm28036, Bcl6, Ccdc38, Syt2, Gabra5, Gm14121, Gm9443, Rab27b, Vma21, Radx, Fibcd1, Kcnj2, Zfp125,
Arnt2, Fabp3-ps1, Slc2a13, Psma5-ps, Gpr22, Serpini1, AK157302, Zdbf2, Enpp2, Slc17a8, Pip5k1b, Dcn, Rps2-ps6, Vstm2a, Zfp968, Arid5b, Foxr2, Bmpr2, Hmgn2, Gabrg2, Vwa3b, Rrm2, Flrt3, Omg, Treml6
